DHFR
Homo sapiens, Harmonizome dataset LINCS L1000 CMAP CRISPR Knockout Consensus Signatures

dihydrofolate reductase. Dihydrofolate reductase converts dihydrofolate into tetrahydrofolate, a methyl group shuttle required for the de novo synthesis of purines, thymidylic acid, and certain amino acids. While the functional dihydrofolate reductase gene has been mapped to chromosome 5, multiple intronless processed pseudogenes or dihydrofolate reductase-like genes have been identified on separate chromosomes. Dihydrofolate reductase deficiency has been linked to megaloblastic anemia. Several transcript variants encoding different isoforms have been found for this gene. [provided by RefSeq, Mar 2014] (NCBI Entrez Gene Database, 1719)

Link: https://ncbi.nlm.nih.gov/gene/1719
Set type: gene perturbation
Association: gene-gene associations by differential expression of gene A following perturbation of gene B
Measurement: gene expression by L1000 assay

Increased expression (249):
ADIRF, HSPA1A, AREG, CCN2, MT1X, PALLD, CEACAM5, GPRC5A, GLUL, LXN, MCL1, PHLDA1, ALDH1A3, SERPINB5, S100P, NT5E, ALDH5A1, AMIGO2, KRT18, SYT1, SFRP4, ZFP36L2, EIF2S3, LTBP2, ALCAM,
AKAP12, IGFBP2, INPP4B, NEBL, ACTA2, ZMAT3, LAMC2, CRYBG1, CYP1B1, MT1G, OLFM4, MXRA7, CXCL12, ITGB4, ABLIM1, RARRES1, MAB21L2, FEZ1, CEACAM6, CSTA, RRAGD, DEPP1, STOM, RAI14, GPD1L,
TAOK3, CFD, INHBA, SGPL1, ARL4A, HMGCS1, TBX3, CAST, RFC5, MT1HL1, CTTN, TRIM29, MT1E, RAB11FIP1, STON1, SERPINB1, RFNG, PRSS3, SLC35A3, MAGEA3, EMP1, SMAGP, PPARG, SLC12A2, ANOS1,
MGP, SAT1, EIF4B, SLC18A1, SERINC5, ADAMTS5, GPX2, MT2A, SPRED2, RHOB, DMAC2L, CYP1A1, SCD, SOX9, FKBP5, SMYD2, CRTAP, TUBB6, CRK, EGFR, ACTB, TPST2, CD38, PTHLH, RPL14,
IMPDH2, FABP4, GSN, CAV2, APOD, CARMIL1, NR2F2, MT1H, LMCD1, NMD3, ASXL2, MT1F, FGF13, SRGN, SPTBN1, MDM2, SERPING1, AZIN1, C1QB, RPS26, SMC1A, GRB7, RGCC, KLHL24, NFIB,
EIF5, CLDN3, ANXA2P2, TMEM135, ISG20, ERMP1, TARBP1, DNASE1L1, COL11A1, KRT81, GSTZ1, PCBD1, DST, SMURF2, KCTD3, SPTLC2, ZNF586, TACSTD2, PTGIS, SPOCK1, TMEM106B, MAN1A1, KLF9, GALNT1, ARMCX3,
TBL1XR1, DRAM1, RCAN1, SASH1, RPS6KA2, DNAJC10, MET, MARCO, MYO1B, NAP1L1, CHPT1, ISLR, PER1, TIMM9, HCK, FERMT1, STC2, PFDN4, SEL1L3, SLC6A14, ZNF185, CXCL13, COCH, SLC2A5, RNASET2,
VEGFD, EPCAM, JUN, HSPD1, UNC45A, PIK3IP1, TGM2, ZNF91, SESN1, NCF2, ATP6V1G1, EPS8, DALRD3, SPR, KLHDC2, FXYD3, ZNF706, STK39, ZFP36, RIPK2, PRPS2, CTSB, MRPS33, SPRY2, CNDP2,
DSG3, SERPINA3, DUSP6, SLC35E3, GALNT3, IL18, UBE2J1, GEM, SH3GLB1, ANXA3, SH3YL1, TRIB3, XPNPEP1, KAT6A, SLC31A2, HMGA1, TFDP1, RAB29, SPATA2L, NBN, KIAA0040, SOX4, FABP5, OSR2, NMB,
ELF3, DDX21, DPEP1, PRPF4, PLP2, UQCRH, MAPKAPK2, TSPYL5, ATP6V1C1, PIK3CA, DUSP4, CD163, KRT19, IRS1, NPIPB3, TRIM22, TRIB2, LRP4, MSMO1, CHRDL1, ANXA2, LRP8, GMCL1, TRIM8

Decreased expression (250):
S100A7, NUSAP1, TMEM45A, SERPINB2, BST2, P3H2, PDZK1IP1, PDZK1, NPTX2, BCHE, IFIT1, PSRC1, ISG15, CGA, CX3CR1, TMSB15A, SCGB2A1, CXCL14, REEP1, CKAP4, RCBTB2, OLFM1, AURKB, RPS4Y1, CCL20,
FGG, LCN2, FGL2, AHSG, HLA-DQA1, FOLR1, IFI6, DCT, BSG, IGF2BP3, TMEM158, IMPA2, CHKB, COL1A2, AFP, RCAN2, AZGP1, DEGS1, APOB, PEG3, RTN2, ALDOA, CPVL, F3, PRUNE2,
TIMM22, ALDH3B2, HMGN3, PRG2, CPB1, TPI1, LIMCH1, PRKAR2B, EXT1, HMG20B, TYRP1, KIF20A, EMX2, CERK, PODXL, CD1E, POLR2I, TBCB, NAV2, SAMSN1, PAFAH1B1, ACTC1, NVL, SPINK1, LTF,
APOA2, IFITM1, SLPI, GBP1, SPEN, CAPN3, TCEAL9, DMD, PPP2R3A, APOBEC3B, NDN, SEPTIN10, EPB41L3, KDM5D, CHN2, LUC7L3, UGT2B28, LGALS3BP, RIPK4, OAS1, L1CAM, TSPAN12, TENT4A, TRAPPC3, IFI44,
PCK1, COL4A5, LGALS2, PTTG1, PFKL, ORC1, SPINK5, BAMBI, MCM5, UBR4, PON3, MAOA, HSD17B2, DSC1, ARG1, ANP32E, SLC47A1, ARID4A, UGT2A3, APOH, FABP7, RTN3, IGHMBP2, HSPB1, VNN1,
S100A4, FST, FAM13B, TGFB1, BCL11B, DCHS1, SOSTDC1, MCTP1, BAD, SOX10, NDRG1, KRT1, CHAC1, BANP, ENO1, COL9A3, C4BPB, SNCA, CREB1, LUM, IFI44L, APLP1, WFDC1, PMEL, POLR2E,
CDA, MTRR, ACSM3, SLC26A2, SCGB1D2, GAS2, PRKACB, LRP2, NIT1, UQCRC1, LPAR6, SDF4, HPGD, ADGRE1, SV2B, PTTG1IP, ACSL4, SERPINA7, CLC, MSRB1, UGT2B17, CEBPA, EPHA4, CALR, CLTB,
NPY1R, ITGA4, LORICRIN, GNA15, TUBA4A, DDX60, STMN2, KRT10, RXRA, ABHD6, ARHGAP45, AURKA, ATP8A1, PGC, PHGDH, APOBEC3A, NRCAM, IDO1, CSRP3, LY6E, MOXD1, NAPA, HMGN5, PKM, AAMDC,
OXCT1, HSPB8, DSG1, BEX4, ADAM23, KCNE4, HPN, DHRS2, TARDBP, ATP2B2, PSMC4, IGFBP1, SLC27A3, S100B, GFOD1, FGFR1, HAL, CDKN1C, TECR, ANKRD11, MB, NCAM1, HERC6, GOT1, CDCA3,
FCGBP, LGALS13, FASTKD3, CEP70, OS9, APOC3, HLA-C, SST, CTNNAL1, ZFP36L1, FGA, ITM2A, TDO2, BCAT2, BTBD3, PLOD2, POLR2D, CROCCP2, SEC24A, EIF1AY, MAN2A1, NELL2, ETFB, TNNC1, PNOC
